# SR-95531-3253

Organism: Homo sapiens
Source: Harmonizome dataset CMAP Signatures of Differentially Expressed Genes for Small Molecules
Set type: small molecule perturbation
Association: gene-small molecule associations by differential expression of gene following small molecule perturbation
Measurement: gene expression by microarray

Increased expression (99):
RIMS2, DSC2, RPS4Y1, NLRP3, DCTN1, DOK1, AP1S1, SLC17A2, LZTR1, NTRK2, GRAMD1C, FLT4, RS1, TCP11L1, RGS20, SCAND2P, GDPD5, NT5M, IRF2BP1, SLC19A3, SLCO3A1, NR2F1, RO60, SLC35E2A, GLRA1,
IL17RC, PDK4, KRT83, IFIT1, PKD1, ARL4C, HEYL, TIMM8A, CR1, CLCN5, GRK2, KAT6A, PEX5, PIP5K1A, BTG2, TP53I11, CACNB1, GPR137, CD52, EDN1, SPHK2, LTBP4, ZNF862, ALDH3B1, MST1,
KLRG1, STK16, BCAN, SLC24A1, STK17B, SLC25A30, HERC5, CACNG4, MDM4, YY1, AVIL, CAPG, DALRD3, NDRG2, SUGP1, PORCN, FGF2, CD79B, TMEM212, ZNF204P, PTPRCAP, INO80D, IKZF1, TAF1C, KRT20,
ASAP3, GRK5, PICK1, MRC2, SSH3, TGM1, HNRNPA3P1, TFPI, SLC1A4, APOD, FLT3, RIMS3, NAB1, PDE10A, CRIP1, CNNM2, DLGAP4, USP7, SLC7A2, PLCD1, SLC15A1, EEF2KMT, ZNF304, RPLP2

Decreased expression (98):
ABCA11P, ABHD17B, ABHD18, ADAP2, APLP1, ARHGAP10, ARRB2, ASH1L, C5AR2, CERS4, CLCN2, CRY2, CYP2R1, DCAF13, DDX54, DNAJC3, EPPK1, ERCC4, ERN2, EXO5, FAM131A, FBXO31, GADD45G, GALNT12, GATC,
GFPT2, GINS4, GUSBP3, HAUS2, HDAC11, HMOX1, HSD17B14, HYAL2, IPO13, IQSEC2, KBTBD11, KIAA0894, LINC00339, LY6D, LZTS3, MANBA, MBTD1, MVP, NEK11, NOD1, NUDT18, NUP62CL, ODAD2, OSMR, PCDHA6,
PCDHB13, PIK3R2, PIM1, PLA2G10, PLEKHF1, PRAMEF11, PTK6, PTPN14, RAB5B, RASSF1, RBL1, RPL23AP32, RPRM, RPS14P3, SLC16A6, SLC26A2, SLC8B1, SMARCD3, SMPDL3B, SNAI2, SPACA9, SPRYD7, SSR3, STAG3L4, STT3A,
SUZ12P1, SYCP2, TESC, TGFBI, TIMM50, TMEM53, TNFSF13, TNS2, TPRA1, TRAF2, TRMT2B, TRNAU1AP, TRPV1, USB1, USP36, VCPIP1, XPNPEP3, XRCC2, XYLT2, ZBTB22, ZNF329, ZNF432, ZNF652
